LJP007 PC3 24H-CGP-60474-1.11
Homo sapiens, Enrichr library LINCS L1000 Chem Pert

Set type: genes differentially expressed after treatment with a drug or compound
Resource: https://clue.io/

Up-regulated or higher (105):
AQP1, NTS, ADH1C, CLCA4, GBP1, LCN2, ARL3, SLC39A8, IL1R1, DNAJC6, CXADR, IGFBP2, MMP19, ADH1B, LTBP1, PDCD4, VTCN1, NAT1, CERS6, SYT1, ECM1, MXI1, CLCN3, ESR1, SPINK2,
BLNK, SLC37A4, RETREG1, GPNMB, EIF5A, SERPINE1, GCG, CFI, LRRC17, FAS, AMFR, AKR1C1, TSPAN13, REG1A, FBLN1, PERP, CADM1, WNT5A, PTGS1, REG3A, ALDH5A1, MAOB, DSP, NLRP2, CDH6,
ADD3, CETN2, CLU, CLCA1, CXCL2, TFPI2, FOXF1, DEFB1, NR4A2, CD52, FLRT3, TCTN1, PALLD, XIST, SEL1L3, ZNF331, MXRA5, FGFR3, PAMR1, PRPF4, GNAI1, CYBRD1, TMEM14B, REG1B, SCGB1A1,
CYP4B1, ELF3, MFAP3L, SCARB2, PDZK1, BBLN, BBOF1, KRT4, EXPH5, MAOA, ID4, ITGBL1, CD4, TUSC3, MEIS1, FHL1, CXCL8, CTSO, ANXA9, FOS, PLS1, TSKU, DNAJC12, AKR1C2, COL3A1,
ATF3, UCHL1, ANXA1, SELENOP, NDFIP1

Down-regulated or lower (78):
ABCF3, ACBD3, AP1S2, ARHGEF3, ATP1B1, AURKA, BAG3, BASP1, BIN1, BLCAP, CAV1, CAVIN3, CDC20, CDC25B, CHORDC1, COX7A1, DLGAP5, DNAJB1, DPYSL2, DUSP4, DUSP6, FABP4, FABP5, FN1, FOSL1,
GDF15, GINS1, GTPBP8, GYG1, HLA-DPA1, HSPA1A, HSPA8, HSPH1, IGL, ITPKB, KIF14, KRT14, KRT17, KRT6B, LDLR, MAPKAPK2, MARCKS, MELK, MKNK2, MUC5B, MYBPC1, NES, NRN1, NUP62, OXA1L,
PCLAF, PCNA, PI3, PPARG, PTPRN2, PUF60, RAD51C, RAE1, RGS2, RNMT, SERPINB5, SHC1, SLCO4A1, SMCO4, SPRY2, TCN1, TFF1, TIMM9, TM4SF1, TMX4, TTN, TXLNA, TYMS, UBE2C, USP22,
VGLL4, YBX3, ZMYM2
